# corticosterone-1307

Organism: Homo sapiens
Source: Enrichr library Old CMAP
Set type: genes differentially expressed after treatment with a drug or compound
Resource: http://www.broadinstitute.org/cmap/

Up-regulated or higher (100):
- ABAT (4-aminobutyrate aminotransferase)
- ABHD6 (abhydrolase domain containing 6, acylglycerol lipase)
- ADORA3 (adenosine A3 receptor)
- ALDH2 (aldehyde dehydrogenase 2 family member)
- ANGEL1 (angel homolog 1)
- ANKRD55 (ankyrin repeat domain 55)
- AREG (amphiregulin)
- ASB8 (ankyrin repeat and SOCS box containing 8)
- AXL (AXL receptor tyrosine kinase)
- BACH1 (BTB domain and CNC homolog 1)
- BAHCC1 (BAH domain and coiled-coil containing 1)
- C1orf56 (chromosome 1 open reading frame 56)
- C5 (complement C5)
- C6orf62 (chromosome 6 open reading frame 62)
- C9ORF38
- CAMSAP2 (calmodulin regulated spectrin associated protein family member 2)
- CAPRIN1 (cell cycle associated protein 1)
- CCL20 (C-C motif chemokine ligand 20)
- CDH6 (cadherin 6)
- CES3 (carboxylesterase 3)
- CPD (carboxypeptidase D)
- CPQ (carboxypeptidase Q)
- CREM (cAMP responsive element modulator)
- CWF19L1 (CWF19 like cell cycle control factor 1)
- DGCR8 (DGCR8 microprocessor complex subunit)
- DKK2 (dickkopf Wnt signaling pathway inhibitor 2)
- DMTF1 (cyclin D binding myb like transcription factor 1)
- DUSP1 (dual specificity phosphatase 1)
- EHBP1 (EH domain binding protein 1)
- ERCC4 (ERCC excision repair 4, endonuclease catalytic subunit)
- ETAA1 (ETAA1 activator of ATR kinase)
- ETNK1 (ethanolamine kinase 1)
- EXT1 (exostosin glycosyltransferase 1)
- FKBP5 (FKBP prolyl isomerase 5)
- FLT3 (fms related receptor tyrosine kinase 3)
- GK3 (glycerol kinase 3)
- GLYR1 (glyoxylate reductase 1 homolog)
- GNAQ (G protein subunit alpha q)
- GNG7 (G protein subunit gamma 7)
- GPR19 (G protein-coupled receptor 19)
- GRK2 (G protein-coupled receptor kinase 2)
- HIPK3 (homeodomain interacting protein kinase 3)
- HOXA5 (homeobox A5)
- HSPA1L (heat shock protein family A (Hsp70) member 1 like)
- HUS1 (HUS1 checkpoint clamp component)
- IKZF5 (IKAROS family zinc finger 5)
- IL1RAP (interleukin 1 receptor accessory protein)
- ING4 (inhibitor of growth family member 4)
- ITGB5 (integrin subunit beta 5)
- JPT2 (Jupiter microtubule associated homolog 2)
- KIF3C (kinesin family member 3C)
- KLF9 (KLF transcription factor 9)
- KYNU (kynureninase)
- LINC00115 (long independently transcribed non-coding RNA 115)
- LMAN1 (lectin, mannose binding 1)
- LZTR1 (leucine zipper like post translational regulator 1)
- MCTP2 (multiple C2 and transmembrane domain containing 2)
- MINDY2 (MINDY lysine 48 deubiquitinase 2)
- MINDY3 (MINDY lysine 48 deubiquitinase 3)
- NCS1 (neuronal calcium sensor 1)
- NDE1 (nudE neurodevelopment protein 1)
- NR4A3 (nuclear receptor subfamily 4 group A member 3)
- NRP1 (neuropilin 1)
- OGG1 (8-oxoguanine DNA glycosylase)
- PCNX4 (pecanex 4)
- PDE3B (phosphodiesterase 3B)
- PER1 (period circadian regulator 1)
- PHTF1 (putative homeodomain transcription factor 1)
- PLCD1 (phospholipase C delta 1)
- PLK4 (polo like kinase 4)
- PTGS2 (prostaglandin-endoperoxide synthase 2)
- RAB6A (RAB6A, member RAS oncogene family)
- RCAN1 (regulator of calcineurin 1)
- RPS2 (ribosomal protein S2)
- RWDD3 (RWD domain containing 3)
- SAMSN1 (SAM domain, SH3 domain and nuclear localization signals 1)
- SCD (stearoyl-CoA desaturase)
- SDC2 (syndecan 2)
- SGMS1 (sphingomyelin synthase 1)
- SH3BP5 (SH3 domain binding protein 5)
- SIN3B (SIN3 transcription regulator family member B)
- SLC4A7 (solute carrier family 4 member 7)
- SLCO4C1 (solute carrier organic anion transporter family member 4C1)
- SNX16 (sorting nexin 16)
- SOD2 (superoxide dismutase 2)
- SPPL2B (signal peptide peptidase like 2B)
- STAM2 (signal transducing adaptor molecule 2)
- THBS1 (thrombospondin 1)
- TNFSF14 (TNF superfamily member 14)
- TSC22D3 (TSC22 domain family member 3)
- UBE2NL (ubiquitin conjugating enzyme E2 N like (gene/pseudogene))
- UBE3B (ubiquitin protein ligase E3B)
- UBOX5 (U-box domain containing 5)
- UBXN6 (UBX domain protein 6)
- VCAN (versican)
- YY2 (YY2 transcription factor)
- ZFX (zinc finger protein X-linked)
- ZNF215 (zinc finger protein 215)
- ZNF451 (zinc finger protein 451)
- ZNF675 (zinc finger protein 675)

Down-regulated or lower (100):
- A1CF (APOBEC1 complementation factor)
- AAR2 (AAR2 splicing factor)
- ACAD10 (acyl-CoA dehydrogenase family member 10)
- ACTR3B (actin related protein 3B)
- ADAMTS1 (ADAM metallopeptidase with thrombospondin type 1 motif 1)
- ADTRP (androgen dependent TFPI regulating protein)
- ANTKMT (adenine nucleotide translocase lysine methyltransferase)
- APOBR (apolipoprotein B receptor)
- ARFGAP1 (ARF GTPase activating protein 1)
- ARMC7 (armadillo repeat containing 7)
- ASB6 (ankyrin repeat and SOCS box containing 6)
- ATG2A (autophagy related 2A)
- ATXN2 (ataxin 2)
- BAHD1 (bromo adjacent homology domain containing 1)
- BAMBI (BMP and activin membrane bound inhibitor)
- BTBD18 (BTB domain containing 18)
- BTBD2 (BTB domain containing 2)
- C5AR1 (complement C5a receptor 1)
- CBL (Cbl proto-oncogene)
- CCL2 (C-C motif chemokine ligand 2)
- CCND1 (cyclin D1)
- CD300C (CD300c molecule)
- CDADC1 (cytidine and dCMP deaminase domain containing 1)
- CDK3 (cyclin dependent kinase 3)
- CEP131 (centrosomal protein 131)
- CHST2 (carbohydrate sulfotransferase 2)
- CLDN15 (claudin 15)
- CLSPN (claspin)
- CORO2A (coronin 2A)
- CTSO (cathepsin O)
- DCPS (decapping enzyme, scavenger)
- DDX54 (DEAD-box helicase 54)
- DGAT1 (diacylglycerol O-acyltransferase 1)
- EMILIN2 (elastin microfibril interfacer 2)
- FAM184A (family with sequence similarity 184 member A)
- FAM53B (family with sequence similarity 53 member B)
- FBXL15 (F-box and leucine rich repeat protein 15)
- FBXW12 (F-box and WD repeat domain containing 12)
- FKBPL (FKBP prolyl isomerase like)
- FLCN (folliculin)
- FOSB (FosB proto-oncogene, AP-1 transcription factor subunit)
- FURIN (furin, paired basic amino acid cleaving enzyme)
- GALNT6 (polypeptide N-acetylgalactosaminyltransferase 6)
- GBF1 (golgi brefeldin A resistant guanine nucleotide exchange factor 1)
- GPR35 (G protein-coupled receptor 35)
- H1-4 (H1.4 linker histone, cluster member)
- HIVEP2 (HIVEP zinc finger 2)
- HLA-J (major histocompatibility complex, class I, J (pseudogene))
- HP (haptoglobin)
- HYAL3 (hyaluronidase 3)
- ITGB7 (integrin subunit beta 7)
- KAT2A (lysine acetyltransferase 2A)
- KIAA0319L (KIAA0319 like)
- LRRK1 (leucine rich repeat kinase 1)
- LYPLA2P1 (LYPLA2 pseudogene 1)
- MAFG (MAF bZIP transcription factor G)
- MAPK3 (mitogen-activated protein kinase 3)
- MLC1 (modulator of VRAC current 1)
- MOGS (mannosyl-oligosaccharide glucosidase)
- MON1B (MON1 vesicular trafficking associated B)
- MXD3 (MAX dimerization protein 3)
- NFE2 (nuclear factor, erythroid 2)
- NKRF (NFKB repressing factor)
- NPFFR1 (neuropeptide FF receptor 1)
- NRGN (neurogranin)
- PCID2 (PCI domain containing 2)
- PGPEP1 (pyroglutamyl-peptidase I)
- PHGDH (phosphoglycerate dehydrogenase)
- PIN1 (peptidylprolyl cis/trans isomerase, NIMA-interacting 1)
- POLM (DNA polymerase mu)
- PORCN (porcupine O-acyltransferase)
- PPAN (peter pan homolog)
- PPP4R3B (protein phosphatase 4 regulatory subunit 3B)
- RAB1B (RAB1B, member RAS oncogene family)
- RAB4B (RAB4B, member RAS oncogene family)
- RBM38 (RNA binding motif protein 38)
- RNF126P1 (ring finger protein 126 pseudogene 1)
- RNF167 (ring finger protein 167)
- SLC12A9 (solute carrier family 12 member 9)
- SLC15A3 (solute carrier family 15 member 3)
- SLC2A6 (solute carrier family 2 member 6)
- SLPI (secretory leukocyte peptidase inhibitor)
- SNX15 (sorting nexin 15)
- SREBF1 (sterol regulatory element binding transcription factor 1)
- ST3GAL1 (ST3 beta-galactoside alpha-2,3-sialyltransferase 1)
- ST8SIA5 (ST8 alpha-N-acetyl-neuraminide alpha-2,8-sialyltransferase 5)
- SUZ12P1 (SUZ12 pseudogene 1)
- SYNJ2BP (synaptojanin 2 binding protein)
- TCTN2 (tectonic family member 2)
- TM7SF2 (transmembrane 7 superfamily member 2)
- TRAPPC14 (trafficking protein particle complex subunit 14)
- TUBA3C (tubulin alpha 3c)
- UNKL (unk like zinc finger)
- USP39 (ubiquitin specific peptidase 39)
- VASP (vasodilator stimulated phosphoprotein)
- XYLT2 (xylosyltransferase 2)
- ZC4H2 (zinc finger C4H2-type containing)
- ZNF324 (zinc finger protein 324)
- ZNF747 (zinc finger protein 747)
- ZNF862 (zinc finger protein 862)
